GSE119978,GSE180930 2 V 1 CISPLATIN HUMAN
Homo sapiens, Enrichr library RummaGEO DrugPerturbations 2025

Study: GSE119978, GSE180930
Set type: genes differentially expressed after treatment with a drug or compound
Resource: https://rummageo.com/

Up-regulated or higher (609):
ABCA1, ABCA12, ACSL4, ACTA2, ACTN2, ADAP2, ADGRA2, ADGRG1, ADIPOR1, ADM2, ADORA2A, ADRM1, AHNAK2, AK1, AK8, ALDH1A3, ALDH1B1, ALDH5A1, AMOTL2, AMZ2, ANKRA2, ANKRD34A, ANKS6, AP3M2, AP3S1,
APOBEC3C, APOBEC3F, APOL1, APOL2, APTX, ARFGAP3, ARPC2, ARPC5L, ASCL2, ATP6V1G1, ATRIP, ATXN3, AZIN2, BBC3, BICD2, BLOC1S2, BORCS7, BRF2, BRMS1L, BTBD10, BTG2, BUB1B-PAK6, C17orf58, C1orf50, C3,
C9orf78, CA8, CACYBP, CALB2, CAMLG, CBFB, CCDC134, CCDC184, CCDC43, CCDC90B, CCDC92, CCP110, CD55, CD83, CD99, CDK5RAP2, CDPF1, CECR2, CELF5, CENPW, CES1, CES2, CFH, CGAS, CGRRF1,
CHMP4C, CHST15, CHST7, CIMAP1B, CIMIP2A, CIMIP2C, CKAP4, CKS1B, CLDND1, CLN8, CMTM3, CNIH4, COLEC12, COMMD5, CORO6, CPT2, CSNK1E, CSNK2B, CSRNP2, CTHRC1, CTSE, CTSS, CTSV, CUEDC2, CYFIP2,
CYP27C1, DBR1, DDX24, DDX28, DDX3Y, DESI2, DGAT2, DGKZ, DHRS7, DHX34, DIO2, DMRTA2, DNAI3, DNAJC21, DNLZ, DPF1, DPF2, DRAM1, DSE, DUS1L, DUSP14, DVL3, DYNC1LI2, DYNLT4, E2F7,
ECM1, EDA2R, EFCAB10, EGFL7, EIF1AY, EIF3D, EIF3L, EIF4E3, EMB, EMILIN3, EPOR, EPS8L2, ERVMER34-1, ESS2, EXO1, EXOSC6, F2RL2, FAM131C, FAM181B, FAM229B, FAM43A, FASN, FBXO22, FBXO27, FBXO44,
FBXW7, FDX2, FDXR, FETUB, FHL2, FKBP14, FLYWCH1, FMO5, FNDC5, FOXD3, FOXL2, FOXRED2, FRAT2, FRMD8, FXYD5, FYB1, GADD45A, GALNT5, GAMT, GAPVD1, GATA2, GFI1, GINS4, GJB3, GLB1L3,
GLCCI1, GLE1, GLO1, GOLGA2, GOSR2, GPR27, GPR37L1, GRIN2C, GSDMD, GTF3C4, GUCY1B1, GXYLT2, HELZ2, HERC5, HES2, HLA-A, HLA-E, HMOX2, HMX1, HOXA1, HOXB13, HOXC9, HOXD9, HPCA, HSPA2,
HSPA4L, HSPH1, ICOSLG, IER5, IFI30, IFIT5, IKBIP, IL17RB, IL17RE, IL27RA, IMPA1, INA, INKA2, INPP1, INPP5E, INSYN2A, IPO13, IRF1, IRF5, IRX2, IRX3, ISCU, ISG15, KCNK1, KCNMA1,
KDELR3, KIAA1755, KIF26A, KITLG, KLHDC1, KLRG2, KRR1, KRT81, L3MBTL2, LACC1, LACTB, LAMB3, LAMC2, LAMC3, LAMP2, LCE1E, LGALS3BP, LHX1, LIMA1, LIN9, LINGO1, LMF2, LMNA, LONRF3, LRP10,
LRRC37B, LRRC75A, LY6K, LYNX1, LYPLAL1, MAFA, MAMDC4, MAP9, MAPK12, MAT2B, MATCAP1, MCAT, MCOLN2, MCUR1, MDM2, MEIOB, MEIOC, MELTF, MGME1, MICA, MICAL1, MICALL1, MICB, MIMS2, MINDY1,
MLF1, MLLT11, MMP1, MNMIP1, MOCS2, MORN4, MOSPD1, MRI1, MRPL13, MRPL14, MRPL30, MRPL41, MRPL49, MSANTD3, MSMO1, MSX1, MSX2, MTNAP1, MTSS2, MUC5AC, MXD4, MYBL1, NANOS1, NAV2, NDUFA6,
NDUFC2, NECTIN4, NENF, NFE2L3, NFKB2, NFKBIE, NINJ1, NIP7, NKAP, NKD2, NKIRAS2, NKPD1, NME1, NOPCHAP1, NPC2, NPPC, NPTXR, NRIP3, NRN1, NSDHL, NSMF, NTPCR, NUAK1, NUTF2, OGFOD1,
OLFM1, ORAI1, OSTM1, OTUB2, OTULINL, P2RY6, P4HA2, PA2G4, PADI1, PANX2, PARP3, PDZD11, PELO, PEX12, PFDN4, PGAP1, PGF, PHLDA3, PHLDB3, PHYH, PI4K2A, PI4KB, PLAA, PLAT, PLCXD2,
PLD4, PLEKHG5, PLEKHO1, PLIN2, PLIN5, PLLP, PLPPR3, PMAIP1, PNKD, POLH, POLR2D, POLR2F, POLR3GL, POMGNT1, POPDC1, POPDC3, PPM1D, PPP2R5D, PPP6C, PPY, PROSER2, PRPF4, PSEN2, PSMA7, PSMC1,
PSMD3, PSMD4, PTGES, PTGIS, PTPMT1, PYDC1, QDPR, QSOX2, QTMAN, RAB14, RAB21, RAB27A, RAB39B, RALGAPB, RALGDS, RANGAP1, RAP2B, RAPGEF3, RASGRP3, RASGRP4, RBM18, RBM8A, RBMX2, RBP7, RBX1,
RC3H2, RGS10, RHOBTB2, RIBC2, RILPL2, RIMBP3B, RIN1, RNASEL, RNF20, ROPN1L, RORA, RPL32, RPL36, RPL9, RPP25, RPP40, RPS27L, RPS6KA6, RRM1, RRM2B, RTL5, RUNX1, SAMD5, SBK1, SCAF1,
SCO2, SDHA, SEC14L2, SEC14L3, SEC16A, SEC22A, SELENOH, SELENOK, SEPTIN5, SEPTIN8, SERF1B, SERPINE2, SERTAD1, SESN1, SESN2, SF3A1, SGCB, SGF29, SH2B3, SHISA4, SHROOM1, SIKE1, SIRAL2, SLC10A4, SLC12A4,
SLC16A14, SLC16A2, SLC16A3, SLC25A15, SLC25A17, SLC2A8, SLC30A3, SLC35E3, SLC35E4, SLC36A3, SLC48A1, SLC49A4, SLC4A8, SLC6A17, SLU7, SMAD5, SMARCB1, SMARCD3, SMC1B, SMIM13, SMN2, SMTN, SNAI2, SNRNP25, SNRPC,
SNRPD3, SNTB2, SNU13, SNX21, SOCS3, SOD1, SOX21, SPACA9, SPATA33, SPOUT1, SPRYD4, SPRYD7, SRARP, SREK1IP1, SRGN, SRP68, SRPK3, ST13, STAB1, STAM, STARD4, STAT3, STAT5A, STK17A, STK26,
STOM, STRADA, STX6, SUGT1, SULF2, SULT1A1, SURF4, SURF6, SUSD6, SWAP70, SYCE1L, SYNPO, TAF1C, TAF1L, TAF9, TAPBP, TBX2, TCEA3, TDRD1, TERF2, TERF2IP, TEX30, TFAM, TFIP11, THSD1,
TIGAR, TIMM8A, TINAGL1, TINCR, TM7SF2, TM7SF3, TMED1, TMEM106C, TMEM107, TMEM134, TMEM150A, TMEM161A, TMEM185B, TMEM192, TMEM250, TMEM40, TMEM45B, TMEM63B, TMEM92, TNFRSF10A, TNFRSF10B, TNFRSF10D, TNFRSF9, TNIP1, TOMM22,
TOR1A, TP53, TP53I3, TRABD, TRAF1, TRAF4, TRAFD1, TRANK1, TRAPPC5, TRIAP1, TRIM23, TRIM32, TRPA1, TRUB2, TSPYL1, TSPYL2, TUBB6, TUFT1, TULP3, TXN2, TXNL4B, TXNRD2, UAP1, UBE2A, UFD1,
UHMK1, UMPS, UPF3B, UPK1B, UQCR10, UTP14A, VAX1, VCF1, VPS25, VPS29, VPS4A, VSIG1, WDR5, WNT3, XPC, XRCC6, YBX3, YPEL3, ZBED1, ZCCHC10, ZDHHC4, ZDHHC9, ZFP90, ZMAT3, ZNF136,
ZNF235, ZNF280A, ZNF425, ZNF470, ZNF547, ZNF600, ZNF790, ZRSR2, ZWINT

Down-regulated or lower (703):
DDIT3 NDFIP2 DCDC2 CYB5A PUS7 ATOH8 ANXA11 NUDT12 EXOC4 CTBP2 DMTN LRP6 DHDDS SH3D19 ABCC3 VTI1A EML4 PTPN12 SREBF1 CRISPLD1 GNAL DNAJC2 TNFRSF1A MTUS1 KIF18A
PKP4 MYO1B HMOX1 PPP2R5E SCFD2 BPTF TBC1D5 KIF11 RBPMS PPP1R9A SIL1 NCOA3 URI1 EVA1A ITGB5 CHD7 ZNF81 KRT18 DCAF6 TGOLN2 FLVCR2 TUBAL3 NME7 GAS2L3 SLC7A2
MAN2A1 PPP4R3B SNX24 PDS5B TMSB4X BUB1 MBNL1 JAKMIP3 AKR1C3 NOL10 SYT15B SND1 COG5 ARID1B TCEAL8 SLC33A1 TMOD3 MAP2K6 TTLL6 LRBA TAOK3 BABAM2 CLCN5 ABCC1 CLSTN3
THSD7A SMG1 PBLD TCF12 KDM5C MEGF9 ERC1 PCBP2 KPNA3 SLC3A2 CHCHD3 MGAT5 MYLK RALGAPA2 LRRC69 UBE2R2 FFAR4 DCDC1 ARHGAP24 GINS2 DIP2C DDX10 CMSS1 POLR2J HNRNPA2B1
CEP128 MGMT STIM2 PTPRM APBA2 ACLY CENPE RABGGTB ZMYM2 TRIM56 MSI2 DUS4L ID2 KIF4A RBM20 BIRC6 PLEKHG2 HJURP GOLGA8B LARP4B TRNP1 XPO4 XPO1 GGCX GGACT
KMT2E GABRA5 KTN1 SLC4A5 PKDCC MICU2 SPATA13 MSRA PPP1R3E CMIP NIPBL LGALS12 ZNHIT1 TIMM13 KRT8 PPP1R37 XRCC2 DCAF11 TMCO4 DIS3 MSRB3 LTBP1 IGFBP4 AVEN BAZ2B
HNRNPC GLG1 TCEA1 TEX15 APEH FOXD4L5 PIEZO2 TKT DOCK1 ARHGAP35 WDR4 SEPTIN9 CLDN22 LRMDA MAT2A PDE8A SH3RF2 FGB IFRD1 FRAS1 MAP2K5 CDC25B CMBL GNPDA1 DHRSX
NEO1 RUFY1 EXOC6 KIF13A RDX ABCC2 INTS10 PLCXD1 CDC42BPA DDX3X TCERG1 PHKA2 PDE1C RPGR CEP112 SAMD9L KLF6 TBC1D4 HS2ST1 EIF4G3 TMTC2 CLMN CARD8 FBXO17 LRP12
MAP3K21 APP ITGB1 TCAF1 ASNS AGAP1 TNPO3 SMARCC1 USF2 MYO1E CGREF1 SFTPB CHEK1 PARN UBE3B MGLL DLG1 ESF1 AKAP13 SSBP1 PDE4B KCTD15 OAS1 FOCAD ASPH
HMMR SUPT3H USP34 ALKBH5 VWA8 KCNA7 TSPAN3 EHBP1 GCLC TOP2A CCDC91 CPPED1 SLC39A14 ATL2 METTL2B ANKIB1 CRYZ KRCC1 MMP7 PACS2 PRKCA CLVS1 PTP4A2 MAGEA6 ZBTB18
GARS1 SH3YL1 ZNF33A MIS18BP1 AREG PLK1 FNBP4 DENND1A SLC4A4 NDUFA3 SLC25A12 PARD3B MTSS1 TUBB SYTL5 YAF2 MPRIP ASAP2 AKR1C2 AK5 SPIDR CAPZA2 EFL1 UQCRFS1 MEIS2
HOXA4 MRPL57 ROCK2 ANO10 ASXL2 ZDHHC14 CAMK2N1 MCTP1 SARM1 ZCCHC7 ZFR RBM26 DYM ZNF276 MYO1D EEF2 TBL1X NPAS2 STIM1 LIAS FMNL2 WWC2 CCDC181 ARL6IP1 LHX8
BUD31 MPG CTIF CFDP1 IFT81 MPHOSPH8 NRDE2 U2AF2 CCDC61 TMEM140 TFEC ATG16L1 ARHGAP11A SLC25A13 PDE7B SRSF7 SOCS6 SMC4 GMDS TXNRD1 PLEKHA7 PBX1 PPP1CB CCDC146 KHK
CSPP1 PPARGC1B ITPK1 DPYSL2 STAU2 EPB41L5 CDC42BPB GATAD2A DIAPH2 CDCA7 TTC7A MYO5C R3HDM2 EPB41L4A CBLN2 ALCAM ATF5 TRA2B PLA2G4A DDX17 SEPTIN10 GLI2 RAB7A CPQ RPS6KA3
SLC22A5 POLA1 WWC1 SLAIN1 BICD1 UBE2S ALDH3A2 WDR72 ARHGAP26 CHKA ALDH1A1 SMCHD1 ANXA2 SLCO1B1 TTC3 PLCH1 STXBP6 SLC22A3 MCM7 IGFBP3 ROCK1 RBBP4 ABHD2 EIF4E ENTPD6
ADCY1 PEPD RPTOR KLF13 FUT8 DMXL2 IGF2BP3 FOXQ1 ABCB1 RASAL2 LUC7L2 TSPAN14 TBC1D22A INSYN2B ARHGAP21 CD99L2 ENTPD1 YIF1B ZDHHC11 CACNA2D1 TLR5 GNPNAT1 MARCHF9 MAN1A2 ZSWIM7
SEMA4G LSM8 ATG10 GALNT15 GABRB3 NAA16 CANX GPNMB PTPRG IRF3 EXT1 CCDC88A KCMF1 PPIC PDE3A SIDT1 ZMYND11 NCOR1 KMT2B UGGT2 SBF2 FAM107B MN1 MYZAP ANXA1
FBXO41 ABLIM1 MYOCD RALGPS2 DENND5B HDGF CLIP4 TRIM44 EVL DTD1 DPH6 NUSAP1 KMT2C KLF5 TGFBI ZMYM4 RHOQ NEDD4 TNIK WDR76 PCDHB16 NDRG3 HLCS FN1 BCAS3
SLC25A11 BCAM CASK OSBPL10 NCOA2 IL15 GRK6 LHFPL2 PRTFDC1 NEBL CLU SLCO1B3 FOXN3 GALM TPM4 CP PSD3 DIAPH3 ANO6 SLC18A2 MAP3K20 HSPA8 LGSN MSH6 PCYOX1
E2F1 PHLPP1 RBFOX3 AKAP12 RARB VPS41 STS STRIT1 LSM14A SCARA3 KIAA0319L SPAST RBM15 IL1R1 PCSK5 GRK5 DPYD ZNF827 GPRIN2 RNGTT TLN2 TPCN1 MICU1 UBL4A TBC1D16
IMMP2L HSH2D FGG PDCD11 ADAMTS9 TGIF1 SEZ6L2 HMGN3 VMP1 DTX3 MYC TRABD2B CPLX2 NR3C1 RHOBTB1 ZNF22 SMC6 SEL1L MAP7D2 AP3B1 CTTNBP2 ATP2B1 ERN2 ABCB8 CYP24A1
STAP2 AK1 SLC2A3 ZNF664 CBX3 GTF2I ALDH1L2 ARHGAP9 CAMK2D PRKAR1B PDGFRL POLR2J2 AFDN NCAPD2 GALNT1 NAV1 MLLT10 TRRAP A2M ACTN4 NALF1 TGFA DUT C10orf90 STT3B
LARP1 PRKCSH NPM1 DBF4 ACRV1 FGFRL1 PDIA4 PMEPA1 TRIM9 CCDC7 SMIM14 DOCK11 GNB1L ASH1L APBB1IP DHRS7B MYCBP2 TMEM225B PRPF38B ZNF362 RSRC2 GPC6 SVIL YWHAZ SPTBN1
SHANK2 WNK1 ABTB3 SLC39A11 MTIF2 SAPCD2 SERPING1 SLC7A5 INO80 NT5C2 HSP90B1 RNLS MYOZ3 NSD1 RBM39 TRAPPC9 GNG11 ANKRD11 EXOC6B NPIPB13 EDN3 LAMB1 AQR RBM19 SKA3
SPINT2 THSD4 MRNIP ABCC4 HNRNPAB DNM1 DLL3 GAB2 UBAP2 RHBDD1 GLIS3 SCAPER B9D1 FMN1 MAP4 RASA3 METAP2 PEG10 GABRA3 SRBD1 SMIM30 RMND5B TECPR1 RFX3 STK24
RSU1 MCM6 ATP8B4 UBE2G1 CXXC5 CKAP5 AP2A2 FGFR1 PDE4D SIPA1L1 CNTN1 POU3F3 SHLD2 SLC1A1 SLC41A2 WDR1 SRPK2 PON3 PDAP1 CTNNBL1 ARB2A ZRANB3 INPP4B NAA60 STRIP2
FNBP1L WRN PON2 UTRN BAZ1B TEX2 NECTIN2 MYEF2 MTDH LIMD1 TMCC1 PMM2 PTBP1 NOP16 G2E3 PTMS KCTD1 PTCD3 UBE2E2 LAMA5 CLEC1B LYRM7 AKT2 SNAP25 MRPL1
GREB1L GPHN WDPCP STX8 SNX5 XXYLT1 NCKAP5 TMEM50B RSRC1 ZMPSTE24 NR2F2 TMEM164 MAGEA3 METTL15 ZNF609 GMCL1 PEAK1 KCNQ5 EPB41 OLA1 FAM193A AURKA GLI1 DGKD PSPC1
TYW1 FGA PPP1R12C
